Set: CRCGN015_MCF10A.WT.HP_24H:P13
Species: Homo sapiens
Database: Harmonizome dataset Carcinogenome Chemical Perturbation Carcinogenicity Signatures
Description: uracil mustard 101.42 um perturbation at 24 h in MCF10A.WT.HP (Carcinogenome)
Set type: small molecule perturbation
Association: gene-small molecule perturbation associations by differential expression of gene following small molecule perturbation
Measurement: gene expression by L1000 assay

Increased expression (1000):
PTGS2, WIF1, LRP10, CDPF1, TICAM1, FHL2, POLD4, DUSP14, TP53BP2, RGS2, MINDY1, DNAJB2, CXCL2, TNIP1, CEMIP2, HMOX1, RELB, ATF3, OXSR1, PTPN1, MVP, GRN, MLLT11, SAMD9, ABHD4,
SRP14, SLC2A6, GLRX, ITPKC, STXBP1, GABARAPL1, DDB2, TUFT1, SLC35A3, STAT1, KCNK1, TUBB6, IRF9, ADRB2, IKBKE, GDI1, TMEM40, FOXO4, STAT3, IL32, TNFAIP1, TRIM22, IL36G, HYOU1, DDA1,
OPTN, FBXO2, ORMDL2, ST6GALNAC2, DHRS7, CNRIP1, AEN, PGPEP1, TMEM50A, YIPF1, P4HA2, NUCB2, PSMD2, EPHA2, IL1B, CASP7, CCL20, KRT34, IRF7, PLK3, ECD, SESN1, CHMP5, DSG2, CHIC2,
DDX42, ULBP2, PMAIP1, TP53I3, IPPK, RTCA, LSR, SERPINE1, MX1, MAP7D1, PPP2R5B, IER3, VAT1, ISG15, PHF21A, PMP22, CALCOCO1, AMOTL2, ATOSB, TMEM41B, INPP1, STAP2, APOL2, RAB4B, ISG20,
MAN2B1, MAN2A1, SERPINB8, ZC3H12A, SKIC2, ADIPOR2, GFPT1, BSDC1, TIMP2, ZNF536, IL1A, TNFRSF10B, CRELD1, STX12, GPER1, NFKB2, CDKN2B, INPP4B, TNFSF9, FAT1, GPR87, NFKBIA, CLSTN3, DGKA, RNF11,
CYP2W1, CYB5R2, SEC14L2, ALAS1, IFI27, ABHD6, EIF4A2, PRR13, SDCBP, NPC1, NACAD, CD55, MYH9, KIF3B, MAFK, MKNK1, PLA2G4C, TMEM59, MFAP2, SYNGAP1, BCL10, KCTD9, FUT1, SERINC1, FAM13B,
CERS2, GCC2, PHTF1, CANT1, CHPF2, ITPRID2, TERF2IP, PHLDA3, IP6K2, KIF3C, UBE2L6, ARHGEF2, UBE2H, CLTC, OR10H1, ARMCX3, SPTLC2, FAM222B, KIF5C, HECTD3, CSRNP2, BAG3, RFX5, DNM3, CLDND1,
ITGAV, CDK7, ATG13, IL17RA, SHC1, NIT1, RIGI, ARAP1, LAMB3, HLA-G, NR4A2, NOP10, ECH1, PRAF2, GPRC5A, HOXB13, CYTH1, LOC102724428, TMBIM1, ZFP36, HBEGF, MYL6, ARHGAP17, ARHGEF18, WHRN,
UFM1, IGFBP3, ADGRE5, PRSS22, SNCA, TSPYL2, UBA52, NAGK, F11R, MYL9, SPATA20, OSBPL2, DAPP1, NABP1, TJP1, MYO1E, AGR2, TCIRG1, HCN2, RETREG1, HLA-F, RND1, THEMIS2, HIVEP3, ERBB3,
ABTB2, RRAGC, DZANK1, BTG2, TINF2, SLC31A2, RHBDF2, SH2D2A, IDUA, MICAL1, GTF2B, PSG2, SFRP5, EPS8L2, SQSTM1, FDXR, FBXL12, SLC2A1, SP100, TYK2, RAPGEF6, TRIM5, CYTH2, TUT1, TMCC2,
WDR44, PIK3C2A, MAGEA9B, IRF6, SCRN1, ABL2, SEC61A2, TRANK1, CCS, ATP2C1, ULBP1, PSEN1, AIM2, PRKCD, SEMA3C, PBXIP1, FAM53C, STX4, AKIRIN1, RING1, RNF103, GALT, SHFL, TSG101, GRAMD2B,
TMEM265, CARS1, ADAM8, RNFT1, GNA15, PLA2G15, MAG, ELMO2, CGB8, MAP1LC3B, RMC1, KCTD17, MYO15A, DYNC1I2, PTCRA, SLC6A14, CSF3, GNAI1, BECN1, KCNA5, BIRC7, IL23A, NECAP1, CFB, IQSEC3,
ABCA7, SSTR5, AVPI1, EBI3, MUC13, WIPI1, FRYL, TMPRSS5, EFNB1, PIEZO2, TIGAR, ZMAT3, RGS18, CHMP1B, TSPAN1, SAA2, CNPY4, FURIN, ARID3A, TNFAIP3, RIOK3, CASP9, ZNF14, SIK3, RNLS,
RTN4, SUCO, GMIP, LPCAT3, OCLN, SPANXB1, SFTPA2, ULK1, HSPB8, STAT6, SAMD14, TNF, COLGALT2, MUC1, PTBP2, RB1CC1, FBN2, CNTN2, TNS4, MYH14, MYO6, ARAP2, SH2D4A, RIPOR2, RIC8A,
CHRNA10, FEM1C, SLC16A6, INPP5D, FRS2, SSR4, RHBDF1, AFF4, PCDHA10, SERPINB7, DAPK3, TRIM21, NGB, PTHLH, RUBCN, PLEK2, BORCS8, LOC127933115, BCL2L1, RAB11FIP1, NDEL1, VMP1, FGF17, GDPD5, VEZT,
FUT5, SH3GLB1, CAP1, DUSP8, MSX2, MACF1, COL9A2, STAT2, PAGE1, ARSD, BDKRB2, SLC9A5, PANX1, COPB1, STRN3, OSBPL9, GNAS, SERPINB2, ANXA11, COQ10B, RNF10, IL1RAPL1, KIAA0319, MAFF, DYRK3,
KIAA1614, KDM6B, DCUN1D2, SOX15, BEST1, POLL, PXDC1, BCAS1, NCSTN, CASP8, VAMP1, AMN, GADD45A, CASZ1, SLC12A4, IDS, TSHB, SLC37A1, PSG5, MYD88, PNKP, OS9, SP140L, ZNF79, DYNC1LI2,
SLC6A11, EHD1, LPAR3, AP1G2, ODAD2, IST1, SNAP23, VCY1B, ROM1, NOTCH1, KRT24, ZMPSTE24, SPRR2B, MAPK8IP3, ADAMTS13, MICALL1, MCL1, PIGT, ABCA2, KRT8, CYLD, YPEL5, OCA2, HPS5, IL6,
GJC2, CD37, ACTR3, COL4A5, SECISBP2L, HUNK, NCDN, BTRC, OMG, ZBED2, PHKG2, GOLGB1, SRC, MYT1, RHOQ, GCC1, COL1A1, MISP, PRSS8, SEMA3B, SIRT7, FBLN2, SIN3B, NRIP1, CALCOCO2,
ATP6V0E1, ARHGEF5, OAS1, ATP1A2, SEL1L3, ACADVL, FOXJ3, NFATC2IP, R3HDM4, LARP6, TTC39A, BTG3, SLC1A2, CTLA4, RELA, LIMK2, GNB3, IFI35, APOL1, PPME1, ALDH2, TENT5A, F3, UBA6, STBD1,
PRRG1, DYRK1B, MAP1LC3C, CHRNG, VSX1, DDX27, PLCB3, MORN1, NEK7, TRIM36, WNT11, VAMP7, KDM4A, IRF1, TEC, ARHGAP44, ERCC6, FKBP1B, CDK5R2, SNCG, PAGE4, ZNF224, SPINK1, NECAP2, OFD1,
RAB6A, EFNA1, KRTAP1-1, MARCHF2, LTB, PLCB2, CLN8, ARFGAP1, DENND5A, BCL9, TRIM25, H2AC19, RAB9A, FLRT2, MEF2D, ZNF136, DOK7, FBRS, WDR11, SLC35E1, PPP1R16B, DOCK5, TRAFD1, MAPRE2, ECM1,
REEP2, DENND4A, SLC9A1, IRGQ, CSNK1E, MMP24OS, DNASE1L1, TPST2, LAMP2, ADAMTS9, CSRP1, POMT2, RBMS2, CYSLTR2, MAU2, STAMBP, AP5Z1, TBX21, FOXP3, LRCH3, TTPAL, CDKN1C, YTHDC2, MMP28, SLC67A1,
SARAF, KRT3, NCBP3, COPA, FAIM2, CADM1, ITSN2, MAGEA8, SCPEP1, REC8, CDIP1, NTN3, DEDD, ATP6AP1, RALGDS, HLA-B, B4GALT4, INPPL1, LRRC32, OPRK1, WDTC1, KPNA6, SYNC, PFKFB4, PODNL1,
HTR1F, SMIM29, ZNF611, ZSWIM8, ACP2, OLFML2A, TFE3, LMAN1L, LGALS3BP, PSMB8, UBAP1, YTHDC1, DCTN1, INTS3, FAM50A, GNG5, GRWD1, SHTN1, WSB1, TDRD7, ERVMER34-1, JUND, ADRA2B, YEATS2, PCGF3,
DCTN6, PIP5K1A, LRRC36, EFCAB14, HBP1, SERINC3, VPS39, ERBB4, FAAP24, PARP12, TOX4, PTGDR2, FGA, TXLNA, PGGHG, PEA15, TGFA, SMIM5, SLC26A1, IZUMO4, ZNF654, LOC124906748, RABGGTA, ZC3HAV1, GNL1,
CCN2, SLC30A1, G6PC2, CXADR, TRIM49D2, CPLX3, NR4A1, PRKRIP1, H1-0, DNAH2, SEC14L5, SRD5A2, GPBP1L1, FOSB, POM121L2, VPS11, P3H1, NEDD4L, SLC25A4, AGER, MAGEA11, MAST3, MOBP, SENP2, KATNIP,
ZBTB43, MTMR14, LUZP1, BIRC3, GTPBP2, GSTT4, PPP2R5E, SCD5, TES, BEGAIN, TAOK1, VAMP8, DHX40, GMEB2, TBX4, GRM3, NCF2, TTLL3, GPATCH2L, PCNX2, SEMA6C, ARL14, SUPT6H, CCDC92, AICDA,
JUN, TPM2, IL12RB2, COPG1, BAX, SLC75A1, GIPC1, LMTK1, ADAM28, CYP46A1, KRT16, LIF, LIN37, ARID4B, SPATA2L, CXCR5, PSG3, RAP1GAP, ABCC1, PCYT1B, TRIP12, TSC22D2, PRX, PTP4A3, LYPD3,
CAMTA2, RNF34, CDK2AP2, SDK2, PRKACG, C4BPA, BTG1, ZNF365, PDZD7, SPRR1B, PSMB4, ZNF562, VPS8, H2AC6, PNMA3, UBE2Q1, INO80B, WDR47, SDC4, RFPL3, SHBG, ADIPOR1, TUBG2, PRAMEF10, HSPA1A,
BMP2, KLC3, CASP4, CX3CR1, KHDC4, BTN2A1, DAZL, CES3, PLCH2, KCNJ14, SLC35D1, ID2, BMP1, SLC20A1, GABARAP, CDH22, N4BP3, SPAG9, IFI30, NKX2-1, GHRH, LDHD, UBE2A, SV2C, MLF2,
TRIM38, TNFRSF1A, FAXDC2, EZR, TMEM132A, STK38L, RABEP2, DRD1, POU2F2, SSH3, MOG, ELF4, FSHB, STX5, JOSD1, GPR137B, TTLL7, TMSB4Y, IL36RN, SH2B3, SLC35B1, PEX16, SLC25A44, WASHC4, ASMT,
SORBS1, SEMA4F, PHF13, ADGRF1, LGALS1, TMCC1, EYA4, CNKSR1, MED17, ANXA8L1, TOR1AIP2, ARHGAP32, ATPAF2, PTPN6, C1RL, TCP11L1, ADGRD2, F5, LRIG2, RND3, MYBPC3, RUNX1, ABCA5, PLXNB3, GRM6,
TNFSF14, NRIP2, ARHGAP1, MOGAT3, ADPGK, FAM131A, ANO2, WDR25, PSD4, DIPK2B, R3HCC1L, PPP1R15A, MYO7A, PSG6, FOSL2, PRDX1, DPP3, SLC4A3, ELL2, ETNPPL, TGM1, IL18, COL17A1, TOB1, DLGAP4,
ADAMTS6, DIP2A, TRIB1, ST14, MAGEL2, GNG3, SPRR1A, CEND1, ZDHHC17, TRIM45, GOLPH3L, SLC35E3, SLC2A9, CREB5, TPM1, IL22RA1, PHC1, GBX2, SPSB1, PKP1, FNBP4, SLC38A1, TXNRD1, ERN2, HRH2,
PDE1B, SSTR3, PFKFB2, ARHGEF4, TNFRSF10D, BNC1, MAFG, PI3, CHRNA2, ARID5A, DUSP10, SNX15, ELSPBP1, OSBP2, MED23, MTMR11, ENTPD4, CPEB1, TAF7L, ACHE, EFR3B, PCSK6, RNF19A, CRYBG2, HPSE2,
NECTIN2, STYK1, PITPNM1, PSG9, KCND1, DDX60, IGF2R, FOLH1, LZTR1, GJB5, MYL10, MAPK8IP1, CLDN4, MX2, EPB41L4B, ABCA8, CAPZA1, JCAD, DNAJC6, SLC30A4, KRT33A, KIF13B, UBL5, ICAM1, KLHL1,
ATP6V1D, LAMC2, ZFPM1, IFI44, TRIM31, FASN, PERP, PLEKHB1, FNDC4, GBP1, AHCYL2, KLHL26, PSME2, CSF2, CATSPERH, METTL22, PAPPA, ADORA2A, SS18L1, TMPRSS11D, GATA2, IKBKB, WDR13, DKK3, NFIA,
MAP3K20, USP9X, IFNGR1, KCNMB4, TCAP, PSG4, IQGAP1, CAB39L, CACNA1S, BLZF1, SUGP1, CRX, RPS27L, SYNGR2, FGB, SYP, DFFA, EMC7, DLX6, CEACAM1, PACSIN1, NDRG1, UGT2B15, SPAG8, KDM5A,
CEP164, CSNK1G1, FAM90A1, ZNF195, CCDC30, WDR33, ANXA9, RUNDC3A, FSTL3, SOX10, EXOC7, IL13, DLX2, ENO2, SIM1, LAMTOR5, NDST2, AKAP13, MBD1, SYT12, PSG7, SBNO2, AP1G1, PLCD1, RHOC

Decreased expression (828):
CCNB2, UBE2C, CDC20, PLK1, PSRC1, KIF20A, TOP2A, MSRA, NLRP4, TIMM9, LBR, AURKA, CCNA2, KIF14, KIF4A, BIRC5, CENPA, MRPL12, ASPM, KIF15, HADH, CCNB1, TMEM109, PIMREG, HMMR,
DLGAP5, MAD2L1, THAP11, DDIT4, CDK1, SUV39H1, CDKN3, POLE2, CDK4, FBXO5, PSMG1, HJURP, C1QBP, TSEN2, MRPS2, TROAP, YKT6, CD320, NCAPH, PBK, DEPDC1, CDC45, NEK2, CDCA3, DBF4,
RPL39L, TTK, CCNF, MAPK13, LSM2, CDCA8, FOXM1, HMGB2, RACGAP1, PARP1, CBR3, LSM6, RPIA, TACC3, CDCA4, SPC25, PTTG1, SMARCD2, KIF11, GINS1, NDC80, GALE, RUVBL1, CDC25B, MTERF3,
PRC1, MKI67, TPX2, CYCS, TKT, UBE2S, MCM3, KIF18B, MRPS18B, DTYMK, GINS2, KIF23, EZH2, NCAPD2, MIS18A, LSM5, BORA, TMPO, PAXIP1, SPDL1, NUSAP1, ERCC6L, GTSE1, CETN3, CEP55,
COQ3, MKKS, ZNF83, NUP37, OIP5, GEMIN2, VRK1, NEIL3, LMNB1, CENPF, BLMH, MAP3K4, LYSET, HDAC2, TDP1, CENPE, NXT1, CDT1, MRPL58, PGM1, NCAPG2, PUF60, PYCR1, CLN6, TRAPPC2L,
PARPBP, MRTO4, PPA2, CADPS2, ECT2, CENPM, MDC1, TRMT5, SMC4, TRIM28, IARS2, CENPX, SNRPE, CDC25C, AKR7A2, RFC4, MNAT1, CENPN, KIF18A, UQCRC1, CENPU, OXCT1, FRG1, HMGN4, MRPL3,
NUP85, DCK, NELFB, ITGB3BP, NPM3, AIMP2, CKS1B, ANAPC10, NHP2, SRMS, GMPS, DET1, SLC5A6, KIFC1, SHCBP1, COASY, NUP93, EMC8, CASK, EXOSC8, CKAP2, MRPL19, ISOC2, ACOD1, PMS1,
ELP4, SLC25A5, SPAG5, IMPDH2, PALS2, GPHN, TAF5, TRIP13, EXO1, TIMM8A, PARP2, NOP16, HMGB1, POP7, CKS2, GGCT, B4GAT1, LIPT1, PAK1IP1, GGT5, ABCE1, ZMYM1, KIAA0586, FXN, TSPAN3,
MCM10, EXOSC9, CBX3, EBAG9, TIPIN, PDSS1, COQ2, GCSH, ZBED8, SLC38A6, SNRPA, GEMIN6, RFC2, TUBG1, ATF5, HSPD1, XRCC6, TP53RK, SEPHS1, BOLA1, PCNA, MRPS17, AIFM1, TIMM10, TMEM38B,
MTIF2, RABEPK, ENTR1, NSD2, MPHOSPH9, H2AZ1, MRPL11, COG2, CBR1, DPM3, SNRPF, NTHL1, UCHL5, RPA3, NID2, STMN1, SDHAF3, BPHL, BCS1L, CENPS-CORT, TIMM13, ADSL, MCM6, RFC3, SNRPD2,
SMYD5, LSM4, MED27, TRAP1, ELAVL1, RPP40, RMI1, FABP5, PA2G4, ARB2A, SUMF2, NAT10, ZNF32, ANAPC15, DARS2, KPNA2, MRPL37, POLA2, RIOX2, FANCI, MANEA, RHOT1, NLRP2B, UBAC1, CISD1,
SLC25A10, HMGB3, OXSM, SNRPB, UFSP2, APRT, MAPKAP1, NUDT1, NCALD, SIVA1, POLA1, APPL1, LSM3, NUDT6, TEX264, CLEC11A, BZW2, CUTC, EBNA1BP2, OARD1, HIRIP3, THEM6, SNRPB2, ARHGAP11A, NUP43,
CYREN, LSM7, BICRAL, RXYLT1, FAM216A, MCM7, POLE3, TYW2, PTGES3, UNG, NUP133, TOMM6, PFAS, SLC37A4, BACE2, SCAP, FBL, SSRP1, POLE, METTL4, DDX50, DCTD, CCT6A, CCT4, TAC4,
PHGDH, IPO4, FANCC, DTL, DDX54, TRIB2, AURKB, USP1, SAC3D1, ZBTB24, ITGAE, THOC7, PCYT2, ARHGAP19, TMA16, DEK, ACYP1, NUCKS1, NUP205, REXO5, MPHOSPH6, LIAS, RBMX, TWNK, HNRNPA2B1,
IFRD2, RPL26L1, SPA17, IDH3B, NAE1, SF3B5, WDHD1, FRAT2, AARS1, NDUFA10, PYCR3, ASF1B, ALG3, GPSM2, BOP1, HMGN2, SF3A3, XRCC5, SLC2A4RG, CD81, FEN1, INTS14, MCM5, CDC7, DNAAF2,
UBR7, NDC1, RRS1, MCMBP, BCCIP, UBXN8, WDR18, FOXRED2, GCAT, SF3A2, PXMP4, DCXR, ZNF16, PDCD2, ETV4, NDUFAF4, NT5DC2, ZNF329, MTHFD1, APOO, WDR12, INTS15, DHFR, AP2S1, G3BP1,
GLRX5, SMARCE1, FARS2, TCEAL1, DPM2, TSKU, AIMP1, RWDD1, NLE1, NPM1, MRGBP, SUCLG2, ARL6IP1, STOML2, SLC27A5, DNMT1, SKA1, TTC27, ECI2, NUDT3, MAK16, SOCS5, FAM20B, RNASE7, NIF3L1,
MAP3K5, CEP63, DNPH1, BLM, ALG5, BCHE, PCCB, DDX46, THOP1, SAP30, DHRS11, MACROD1, ADISSP, KATNA1, PPIE, COX16, ZNF184, ADH5, USP39, VGLL4, POLR3K, HNRNPF, TRIM27, PDF, NOP56,
AK4, RBBP8, CDC6, CHEK2, CNDP2, GIN1, YEATS4, CCT7, UXT, BUB1, CRYL1, CHAF1B, LANCL2, IMPDH1, MRPS33, HDHD5, PPP1R14B, TFB2M, VPS28, LAS1L, ATAD2, DHX35, HSD17B10, TIPRL, TACO1,
FIRRM, ALG6, NIPSNAP2, GTPBP6, CKLF-CMTM1, PMVK, COMMD10, CTDNEP1, MRPS7, NTAQ1, SPPL2A, IPO5, ITGB5, SRSF3, ANP32E, CEBPD, MSH5, CMC2, ENG, GNPDA1, CENPB, H1-10, PRMT1, STARD7, HEATR1,
PALB2, H2AZ2, MYBL2, ABT1, EIF4EBP1, MAP2K5, LSM12, MYC, TMEM39B, SNX5, PPARG, PRMT3, TUBGCP3, GLB1L2, ARL4A, SDHB, GMDS, HDDC2, MSH2, PDIA5, SLC39A4, FDFT1, ACP6, MCAT, TBP,
JADE2, PSPH, ASF1A, TMX2, RPP25, IGLL1, NOC4L, CTNNAL1, RAB20, TMEM177, AP1AR, C1GALT1C1, BRIX1, MRS2, PAGR1, MRPS22, DONSON, MRPL23, MOCS2, ACTR6, SNUPN, RBMX2, UBE2V2, WDR82, DPYD,
MYG1, MLH3, GEMIN4, F2R, FCGR2B, TP53, SLIRP, PSIP1, TRIM24, LOC112694756, ANP32B, PTPRA, GPD1L, SLC25A40, HSD17B8, H2AX, GTF2A2, SNRPG, MRPL16, KIF20B, SMC3, RUVBL2, MEPCE, ATP5MC1, TMEM243,
TOMM40, RFC5, ANAPC1, ZNF22, PRKDC, DKC1, TFB1M, NFYB, TMEM168, PHF10, ACTL6A, THG1L, NUP54, INSIG1, LARS1, FAH, ENDOG, MCM4, SMARCB1, HNRNPD, ILF2, PTMA, TOP2B, ENO1, POT1,
ATRAID, MSMO1, TXNRD3, BRD3, RAB27A, DIP2C, CSTF3, PLGRKT, RAN, CEBPA, GTF2E2, TSPAN4, ERAP2, CHL1, QRSL1, TCOF1, EIF3E, BDH1, EXOSC5, TRA2B, MXD3, NUBPL, RSU1, UTP18, EIF3D,
HSPBP1, ABHD10, TPK1, GRPEL1, PPIH, REXO4, HSPA8, MSH6, SPG21, CENPI, SSBP1, EEF1E1, CUL1, CCDC59, RTCB, CCDC85B, EIF2D, RNF130, RRP9, TK1, UQCR10, PRPF8, SHMT2, RSBN1, CTCF,
TOMM22, AGAP1, METTL1, UTP20, G6PC3, NETO2, MLST8, COA1, LOC128966622, NUP107, LRRC20, CLOCK, AKT1, TFAP4, PAM16, ZMYM3, FKTN, RRP15, ECHDC1, MED28, LRPPRC, RCC1, MRPS16, AFG3L2, KAT8,
ZNF274, RFWD3, TENT5C, ERI2, RAI14, HNRNPM, ATP5PO, EIPR1, NES, GCN1, SNRNP40, NUDT21, FCGR2A, PHKB, RBL1, WDR46, MRPL17, RAB33B, HEATR3, MAPK9, ZNF322, CEP192, CACYBP, EEF2KMT, PSMA2,
HNRNPAB, RNFT2, GHR, ECHS1, GALNT11, MED7, KLHDC3, NIPSNAP1, GART, TEX30, COG7, LRIG3, PUS1, ADGRF5, TFAM, FGL2, ENOPH1, HLTF, HGH1, RRM2, EIF4E, AKR7A3, NSMCE4A, HAUS4, SET,
CDC23, LDHA, MCRS1, NFIB, NDUFB6, PTBP1, RCC1L, PMPCA, DDX10, UGP2, STX10, ADI1, PAICS, HSD17B11, ALG9, PLK4, ETFB, HNRNPA3, SMYD2, GTF2H5, HOXA5, PRPF31, HAT1, SF3B3, CPSF6,
SLC43A1, COPS3, PRDX4, WDR74, NABP2, TCTN3, AARSD1, UQCRFS1, CIRBP, POLR2G, BUB1B, RANBP1, ARL6IP4, NCAPG, LRIG1, TMX1, OSGEPL1, MCM9, NEK4, VDAC3, CASP8AP2, VDAC1, SEPTIN7, LY6E, FASTKD3,
GLDC, DFFB, QARS1, ASCC3, ATG5, ANKRD10, PRPF19, POLR2H, WWOX, POLD1, ORC5, DCTPP1, PLEKHJ1, SMARCC1, COX11, ZWINT, EVI2B, EIF2S1, TTI2, COPZ1, DSCC1, CXCL12, LOC124907782, TBXAS1, U2SURP,
PEX3, EIF4A3, ASDURF, ZC3H14, SCML1, USP13, RECQL4, THYN1, TM9SF3, LRRC17, PTGER2, SSNA1, URB2, RBM14-RBM4, OGFRL1, MRPS14, APOM, PDCL3, URI1, BUB3, SNRPC, COX15, PTDSS1, ZFAND1, ELOVL6,
EPHB2, ZNF354A, SPRY2
